Organism: Homo sapiens
Source: Enrichr library LINCS L1000 Chem Pert Consensus Sigs
Set type: genes differentially expressed after treatment with a drug or compound
Resource: https://maayanlab.cloud/sigcom-lincs/#/Download

Up-regulated or higher (248):
A2M ABCG2 ABITRAM ABLIM1 ACAP1 ACP6 ACSL5 AGR2 AK4 AKR1B10 AKR1C3 ALDH1A3 ALDH3A1 ANXA1 AOC1 AP1S2 ARPP19 ATF3 ATP8A1 ATXN1 B3GNT2 BAMBI BBX BCAS3 BCL2A1
BTG2 BTG3 CAPN3 CAPRIN1 CCL13 CD52 CD59 CD69 CDH3 CDK1 CEACAM1 CEBPZ CHI3L2 CHL1 CHRDL1 CLTC CNN3 COCH COG5 COG7 CRYBG1 CRYBG3 CSGALNACT1 CXCL8 CYP1A1
CYP1B1 DAZAP2 DCBLD2 DCLRE1C DDIT4 DET1 DHRS2 DHTKD1 DLST DNAJA1 DRC9 DSTN E2F2 EFNB2 EIF5 ENC1 ENO2 ERAP1 ERAP2 F8 FABP1 FABP7 FAIM FAM107A FAM171A1
FLNA FN1 FRMD4B GALNT3 GDI2 GFAP GNA15 GPM6B GSAP GZMB HINT1 HMOX1 HPGD HSP90AA1 HSPA8 HSPD1 IARS2 ID2 IDI1 IFI44 IFI6 IFIH1 IFNG IGFBP2 IL2RG
IMPDH2 INPP5F IQGAP2 IRF7 ITGA6 ITGB3 ITM2A JAG1 JUNB KDM3A KLF6 KLRK1 KRCC1 KYNU LCN2 LETMD1 LITAF LMO4 LPAR6 MAL MAN1C1 MAP1B MAP1LC3B MAPK1 MCAM
MCL1 METRN MMP12 MOK MRPS16 MSH3 MSMO1 MYLK MYO5A MYO5C NCF4 NEFH NLRP2 NMB NPEPPS NR1D2 NR3C1 NUDT4 OAS2 OAT ODC1 OGA P4HA1 PCTP PDE4D
PDGFC PEG3 PFKL PFKP PHACTR1 PHLDA1 PIP4K2A PIR PLEKHB1 PLP1 PMP2 PNKP PNMA1 PPID PPP3CA PRKCB PRKCH PRUNE2 PTP4A1 QPCT R3HDM2 RAB27A RABGAP1 RAD23B RAP2A
RARRES1 RBMS1 RCBTB2 RELB RGCC RGS1 RHOB RHOC RIOK3 RNF144A RNF167 RSL1D1 S100A10 S100A7 S100B S100P SELL SERINC5 SERPINI1 SET SGMS1 SH3YL1 SIK1 SIRAL2 SLC27A2
SLC2A3 SLC4A4 SMAD5 SMC6 SNAP25 SORBS1 SOX10 SPATS2L SPP1 SPTBN1 SRSF1 STAT3 STEAP1 STXBP6 SVIL SYNE2 SYT11 TARBP1 TFDP2 TGFA TGFBR2 TM4SF1 TMEM100 TNFAIP3 TNFRSF21
TOX3 TPD52 TRAF4 TRIB2 TRIM16 TSPAN31 TSPAN8 TTC3 TUBB2A TUBB2B UBE2C UBE2G2 UCHL1 USP14 VEZF1 VWF WWTR1 YME1L1 YPEL1 ZBTB38 ZKSCAN1 ZMAT3 ZNF266

Down-regulated or lower (249):
ABCC5, ACOT9, ACSL1, ADGRF5, ARNT2, ASPN, ASS1, AXL, BCAM, BCAP31, BICC1, BMP2, BMP4, C3, C4BPA, CA12, CA2, CACNA2D2, CALM3, CALR, CAPN1, CCL19, CCNE1, CD36, CD44,
CD55, CEBPA, CEP170, CFD, CFH, CGA, CHAC1, CHGB, CILP, CITED2, CLEC3B, CNPY3, COL10A1, COMP, CPB1, CPS1, CRABP1, CRABP2, CST1, CST4, CST6, CXCL14, CYB5R2, CYP26B1, DBN1,
DCAF15, DCN, DHCR24, DKK2, DNAJA3, DRAM1, DSE, DTX4, ECI1, EEF1A2, ELANE, ELK3, EXT1, FABP6, FADS1, FADS2, FAP, FASN, FBLN2, FGB, FOLR1, FOXF1, FRZB, FST, FSTL1,
FUT1, FXYD5, FZD10, FZD2, GAL, GATA2, GCH1, GLT8D2, GPNMB, GREM1, GSTM3, GULP1, GUSB, HGF, HK2, HOXB6, HOXC6, HSD17B2, HSPB3, HSPB8, HYOU1, IKZF1, IL6, INHBB, INPP5A,
INSR, ISL1, ISYNA1, JCHAIN, KIF14, KRT19, KRT23, KRT7, LAMA5, LBP, LDOC1, LMO2, LOX, LPAR1, LRRC15, LRRC17, LUM, LY6E, LYZ, MAB21L1, MAP3K7CL, MAPKAPK2, MCUB, MEIS1, MFAP2,
MFAP4, MFAP5, MID1IP1, MMP15, MMP2, MN1, MT1H, MTCL1, MXRA5, MYBPC1, NDUFS6, NFATC4, NIT1, NMU, NNMT, NPTX2, NPY1R, NR2F6, OLFM1, ORC1, OXTR, PAFAH1B1, PAX6, PCOLCE, PDE4A,
PDGFD, PDGFRL, PDLIM3, PFKM, PHACTR2, PHKA2, PIM1, PKP2, PLAGL1, PLEKHA5, PLEKHM1, PLIN2, PLXNC1, POSTN, PPL, PPP1R13B, PPP1R1A, PRDX2, PRKAR2B, PRKCI, PROCR, PRSS8, PSG5, PSTPIP2, PTPN3,
PXDN, RAB8A, RAC2, RAP1GAP2, RECK, RGL2, RGS13, RGS5, RND3, RTL8A, RTN2, RUNX1, RUVBL1, S100A8, SCGB1D2, SCGB2A1, SCGB2A2, SDC1, SDC4, SECTM1, SERPINA1, SERPINB5, SERPING1, SEZ6L2, SH2B2,
SLC19A2, SLC29A1, SLC29A2, SLC31A2, SLC38A1, SLCO3A1, SLCO4A1, SLPI, SMARCD3, SOCS2, SPINT1, SPON2, SRD5A1, STC2, SUB1, SUPV3L1, SVEP1, TCF7L2, TENT4A, TFAP2C, TFPI2, TFRC, TGFB1, THAP11, THBS2,
TIMM9, TIMP1, TIMP2, TLR4, TMEM158, TMEM176A, TMEM176B, TMEM45A, TMPRSS3, TNFAIP6, TNNT1, TPBG, TPD52L2, TUBA3D, TWIST1, UCP2, UGT2B28, VCAN, VTCN1, WASHC5, WNT11, YWHAE, ZFPM2, ZNF512B

Gene set: Histamine
